Organism: Homo sapiens
Source: Harmonizome dataset Carcinogenome Chemical Perturbation Carcinogenicity Signatures
Set type: small molecule perturbation
Association: gene-small molecule perturbation associations by differential expression of gene following small molecule perturbation
Measurement: gene expression by L1000 assay

Increased expression (12):
ADO, IGHMBP2, SSBP2, DENND2D, KIF5C, PPARG, FKBP14, DNAJB2, MELK, HBA1, SCG5, TBPL1

Decreased expression (11):
PRPF4, PRCP, PPP2R5E, REEP5, COG7, G3BP1, CNDP2, CDK4, BSPRY, ANXA2, CDC45

Set: CRCGN015_MCF10A.WT.HP_24H:B08
(2s)-2-amino-4-(2-aminophenyl)-4-oxobutanoic acid 32.3 um perturbation at 24 h in MCF10A.WT.HP (Carcinogenome)
